LJP008 HCC515 24H-I-BET-0.37
Homo sapiens, Enrichr library LINCS L1000 Chem Pert

Set type: genes differentially expressed after treatment with a drug or compound
Resource: https://clue.io/

Up-regulated or higher (53):
- OAS1 (2'-5'-oligoadenylate synthetase 1)
- DUSP10 (dual specificity phosphatase 10)
- OAS2 (2'-5'-oligoadenylate synthetase 2)
- MTSS1 (MTSS I-BAR domain containing 1)
- TACSTD2 (tumor associated calcium signal transducer 2)
- VDAC1 (voltage dependent anion channel 1)
- TBX3 (T-box transcription factor 3)
- IQGAP1 (IQ motif containing GTPase activating protein 1)
- STXBP1 (syntaxin binding protein 1)
- IFI27 (interferon alpha inducible protein 27)
- PLAT (plasminogen activator, tissue type)
- FHL1 (four and a half LIM domains 1)
- PLIN2 (perilipin 2)
- H2AC6 (H2A clustered histone 6)
- HERC6 (HECT and RLD domain containing E3 ubiquitin protein ligase family member 6)
- SRGN (serglycin)
- SNAI2 (snail family transcriptional repressor 2)
- ISG15 (ISG15 ubiquitin like modifier)
- FABP4 (fatty acid binding protein 4)
- CLGN (calmegin)
- RSAD2 (radical S-adenosyl methionine domain containing 2)
- MX2 (MX dynamin like GTPase 2)
- AKR7A2 (aldo-keto reductase family 7 member A2)
- IFI6 (interferon alpha inducible protein 6)
- SYT1 (synaptotagmin 1)
- OAS3 (2'-5'-oligoadenylate synthetase 3)
- TENT5A (terminal nucleotidyltransferase 5A)
- IFI44 (interferon induced protein 44)
- OASL (2'-5'-oligoadenylate synthetase like)
- MX1 (MX dynamin like GTPase 1)
- IRF7 (interferon regulatory factor 7)
- PIK3C2B (phosphatidylinositol-4-phosphate 3-kinase catalytic subunit type 2 beta)
- AOX1 (aldehyde oxidase 1)
- CD36 (CD36 molecule (CD36 blood group))
- TSPYL5 (TSPY like 5)
- XAF1 (XIAP associated factor 1)
- MEF2C (myocyte enhancer factor 2C)
- ABCG1 (ATP binding cassette subfamily G member 1)
- NOTCH1 (notch receptor 1)
- ADH1B (alcohol dehydrogenase 1B (class I), beta polypeptide)
- SQSTM1 (sequestosome 1)
- FKBP1B (FKBP prolyl isomerase 1B)
- IFI44L (interferon induced protein 44 like)
- AKAP12 (A-kinase anchoring protein 12)
- GPX4 (glutathione peroxidase 4)
- IFIT1 (interferon induced protein with tetratricopeptide repeats 1)
- ALDH5A1 (aldehyde dehydrogenase 5 family member A1)
- HERC5 (HECT and RLD domain containing E3 ubiquitin protein ligase 5)
- SOCS2 (suppressor of cytokine signaling 2)
- PRAF2 (PRA1 domain family member 2)
- TGFBR3 (transforming growth factor beta receptor 3)
- EHD3 (EH domain containing 3)
- PLPP1 (phospholipid phosphatase 1)

Down-regulated or lower (49):
- ADGRE5 (adhesion G protein-coupled receptor E5)
- AFP (alpha fetoprotein)
- ALDH1A1 (aldehyde dehydrogenase 1 family member A1)
- ANK3 (ankyrin 3)
- ANXA3 (annexin A3)
- APOA2 (apolipoprotein A2)
- APOB (apolipoprotein B)
- ARPP19 (cAMP regulated phosphoprotein 19)
- ATG3 (autophagy related 3)
- BIRC5 (baculoviral IAP repeat containing 5)
- CA12 (carbonic anhydrase 12)
- CALR (calreticulin)
- CCL2 (C-C motif chemokine ligand 2)
- CCNA2 (cyclin A2)
- CLC (Charcot-Leyden crystal galectin)
- CXCL1 (C-X-C motif chemokine ligand 1)
- CXCL2 (C-X-C motif chemokine ligand 2)
- CXCL8 (C-X-C motif chemokine ligand 8)
- CYP1B1 (cytochrome P450 family 1 subfamily B member 1)
- CYP27B1 (cytochrome P450 family 27 subfamily B member 1)
- FABP7 (fatty acid binding protein 7)
- GAL (galanin and GMAP prepropeptide)
- GBP1 (guanylate binding protein 1)
- GBP2 (guanylate binding protein 2)
- HMGB2 (high mobility group box 2)
- IGFBP3 (insulin like growth factor binding protein 3)
- IVNS1ABP (influenza virus NS1A binding protein)
- LOX (lysyl oxidase)
- LRIG1 (leucine rich repeats and immunoglobulin like domains 1)
- LTF (lactotransferrin)
- MMP12 (matrix metallopeptidase 12)
- PCLAF (PCNA clamp associated factor)
- PLK2 (polo like kinase 2)
- POLE2 (DNA polymerase epsilon 2, accessory subunit)
- POSTN (periostin)
- PRG2 (proteoglycan 2, pro eosinophil major basic protein)
- PRPS2 (phosphoribosyl pyrophosphate synthetase 2)
- PYCR1 (pyrroline-5-carboxylate reductase 1)
- RGS2 (regulator of G protein signaling 2)
- SERPINA1 (serpin family A member 1)
- SERPINB2 (serpin family B member 2)
- SET (SET nuclear proto-oncogene)
- TF (transferrin)
- TNC (tenascin C)
- TNFAIP6 (TNF alpha induced protein 6)
- TSPAN8 (tetraspanin 8)
- USP7 (ubiquitin specific peptidase 7)
- WNT5A (Wnt family member 5A)
- ZWINT (ZW10 interacting kinetochore protein)
